5-Fluorouracil_A-427
Homo sapiens, Harmonizome dataset Tahoe Therapeutics Tahoe 100M Perturbation Atlas

5-Fluorouracil perturbation in A-427 cell line (Tahoe Therapeutics)

Set type: drug perturbation
Association: gene-drug perturbation associations by differential expression of gene following drug perturbation
Measurement: gene expression by RNA-seq

Increased expression (100):
SLC2A3, ZBTB20, ERRFI1, AREG, VMP1, MMP12, STARD4, TOP2A, GJA1, EDN1, NCAPD2, ERBB4, PDK4, IGF2BP3, FER, BIRC2, CAMTA1, CPOX, EPHA6, PTPRZ1, DLGAP5, WDPCP, ARL15, PDE4B, NFAT5,
ANXA1, ARL5B, KDM3A, DLGAP1, NEBL, CCSER1, NR5A2, KIF5B, P4HA1, OXR1, DCAF7, IL6ST, TMEM47, JMJD1C, NKTR, CLDND1, CCNG1, HELB, CEP70, CPSF6, TEAD1, ATP11B, ZNF217, ACTR2, ITSN1,
MEMO1, ALDH1A1, PRKCI, TMEM41B, NBR1, PGK1, SSH2, LSM14A, JARID2, SMARCA5, TAF15, MBD5, GAPDH, RPL4, ABI2, RNF128, PPP1R12A, ZSWIM6, RALGPS2, CXADR, NIPSNAP2, KMT2C, TFCP2, RALGAPA1, BTBD10,
EPHA5, TMEM39A, PTPRK, UBE2G1, OSBPL8, ZNF292, RYK, CENPF, PHF21A, RPLP0, ETNK1, ARL6IP1, PRR11, PALS2, SERINC5, AHR, GNA13, TXNRD1, ENAH, IPMK, SNX14, NLN, CTDSPL2, HACD3, EPRS1

Decreased expression (100):
HSP90AA1, NLGN1, TMSB10, SEMA3A, HMGA2, NAP1L1, PTMA, SMURF2, RPL23, ACTG1, DST, SCD, YAP1, RAB7A, RPS8, FTL, CELF2, PDE4D, DLC1, RPLP1, LRRTM4, RPL35A, RBM39, RASAL2, BCHE,
SLC38A1, RPS6, RPS19, BIRC3, MDM2, TPT1, EHBP1, HSPD1, SLC7A11, RPL12, HNRNPH1, SEMA3C, RPL36, HNRNPA2B1, RPS27A, MGAT4C, ADIPOR2, RPLP2, TBL1XR1, ANKRD12, TGM2, RPL19, PCDH7, PITPNC1, VTI1A,
RPL26, MYL12B, ZNF804A, TPI1, ADGRG6, SMC4, RACK1, LRPPRC, HSPA5, EIF4A1, RPL37, EIF2S2, CSNK1A1, RPS12, HSP90B1, LDHB, RPL38, PA2G4, CALR, TRIO, NHSL1, EGR1, RPS29, RPL9, LMO7,
HMGB1, RIMS2, ROBO2, UBE2D3, CUX1, FNDC3B, KPNB1, GNAS, PCBP2, MARCHF6, EIF4G2, TAS2R14, HNRNPD, TMEM131, PPP6R3, RPL5, PARD3, SPDYA, TFPI, YBX3, NAV3, UBR4, S100A10, TPM4, THSD4
